BRD-K15834839_-666_ASC_24.0_h_10.0_um
Homo sapiens, Harmonizome dataset LINCS L1000 CMAP Signatures of Differentially Expressed Genes for Small Molecules

Set type: small molecule perturbation
Association: gene-small molecule associations by differential expression of gene following small molecule perturbation
Measurement: gene expression by L1000 assay

Increased expression (28):
- SPINT2 (serine peptidase inhibitor, Kunitz type 2)
- EGR1 (early growth response 1)
- SFRP4 (secreted frizzled related protein 4)
- MMP12 (matrix metallopeptidase 12)
- PLAU (plasminogen activator, urokinase)
- LOC100505650
- RAB25 (RAB25, member RAS oncogene family)
- SOX2 (SRY-box transcription factor 2)
- KRT19 (keratin 19)
- TGFA (transforming growth factor alpha)
- EPCAM (epithelial cell adhesion molecule)
- NFE2L2 (NFE2 like bZIP transcription factor 2)
- IGF2BP3 (insulin like growth factor 2 mRNA binding protein 3)
- CADM1 (cell adhesion molecule 1)
- PRAME (PRAME nuclear receptor transcriptional regulator)
- MS4A3 (membrane spanning 4-domains A3)
- BIK (BCL2 interacting killer)
- 1060P11.3
- CD24 (CD24 molecule)
- COL4A5 (collagen type IV alpha 5 chain)
- PRSS21 (serine protease 21)
- MUC1 (mucin 1, cell surface associated)
- PPL (periplakin)
- HHEX (hematopoietically expressed homeobox)
- GABRP (gamma-aminobutyric acid type A receptor subunit pi)
- TACSTD2 (tumor associated calcium signal transducer 2)
- GALNT3 (polypeptide N-acetylgalactosaminyltransferase 3)
- STAR (steroidogenic acute regulatory protein)

Decreased expression (27):
ADI1, APOD, BGN, CA12, CRK, CXCL12, DLD, EIF4B, FSTL1, G0S2, GOLT1B, GPC4, GPX1, GREM1, LYPLA1, MAGED1, PIP, PRDX2, PTP4A2, RBM3, TLCD3A, TMEM45A, TMEM47, TMEM50A, TNS1,
TSC22D3, VCAN
